# MGS162 Human juvenilie dermatomyositis v ctl PMID 11937576

Organism: Homo sapiens
Source: Enrichr library SysMyo Muscle Gene Sets
Set type: genes differentially expressed in disease samples or models against controls
Resource: http://sys-myo.rhcloud.com/

Down-regulated or lower (35):
- RPL3L (ribosomal protein L3 like)
- AC012314.10
- AC012314.9
- RPS10 (ribosomal protein S10)
- AC012314.4
- RAB4A (RAB4A, member RAS oncogene family)
- AC012314.1
- RPSA (ribosomal protein SA)
- PTS (6-pyruvoyltetrahydropterin synthase)
- ADSL (adenylosuccinate lyase)
- HADHA (hydroxyacyl-CoA dehydrogenase trifunctional multienzyme complex subunit alpha)
- CCNG1 (cyclin G1)
- ETFDH (electron transfer flavoprotein dehydrogenase)
- VDAC2 (voltage dependent anion channel 2)
- RPS5 (ribosomal protein S5)
- SNRPD2 (small nuclear ribonucleoprotein D2 polypeptide)
- AC012314.7
- MNAT1 (MNAT1 component of CDK activating kinase)
- SEPTIN7 (septin 7)
- RPL31 (ribosomal protein L31)
- RPS11 (ribosomal protein S11)
- RPL4 (ribosomal protein L4)
- COX5B (cytochrome c oxidase subunit 5B)
- AC012314.11
- PPP1R1A (protein phosphatase 1 regulatory inhibitor subunit 1A)
- RPL18 (ribosomal protein L18)
- CKMT2 (creatine kinase, mitochondrial 2)
- BLVRB (biliverdin reductase B)
- RPS16 (ribosomal protein S16)
- RPL7A (ribosomal protein L7a)
- INPP5A (inositol polyphosphate-5-phosphatase A)
- ECH1 (enoyl-CoA hydratase 1)
- RPS9 (ribosomal protein S9)
- RPL14 (ribosomal protein L14)
- RPS28 (ribosomal protein S28)

Study: PMID:11937576
